LJP006 PC3 24H-BI-2536-10
Homo sapiens, Enrichr library LINCS L1000 Chem Pert

Set type: genes differentially expressed after treatment with a drug or compound
Resource: https://clue.io/

Up-regulated or higher (119):
- H2BC12L (H2B clustered histone 12 like)
- H2AC6 (H2A clustered histone 6)
- H2BC12 (H2B clustered histone 12)
- ARG2 (arginase 2)
- UBR4 (ubiquitin protein ligase E3 component n-recognin 4)
- AKIRIN1 (akirin 1)
- DUSP6 (dual specificity phosphatase 6)
- WIPI1 (WD repeat domain, phosphoinositide interacting 1)
- NEDD9 (neural precursor cell expressed, developmentally down-regulated 9)
- SPAG9 (sperm associated antigen 9)
- DSC2 (desmocollin 2)
- PHLDA2 (pleckstrin homology like domain family A member 2)
- ATF3 (activating transcription factor 3)
- H2AC25 (H2A clustered histone 25)
- CALM1 (calmodulin 1)
- TIAM1 (TIAM Rac1 associated GEF 1)
- NR4A2 (nuclear receptor subfamily 4 group A member 2)
- H2BC8 (H2B clustered histone 8)
- H2BC21 (H2B clustered histone 21)
- MFAP5 (microfibril associated protein 5)
- MACF1 (microtubule actin crosslinking factor 1)
- KLF10 (KLF transcription factor 10)
- ATP10D (ATPase phospholipid transporting 10D (putative))
- PELI1 (pellino E3 ubiquitin protein ligase 1)
- FAM117A (family with sequence similarity 117 member A)
- CDKN1A (cyclin dependent kinase inhibitor 1A)
- CIT (citron rho-interacting serine/threonine kinase)
- SPTLC2 (serine palmitoyltransferase long chain base subunit 2)
- NR4A3 (nuclear receptor subfamily 4 group A member 3)
- SQSTM1 (sequestosome 1)
- RYBP (RING1 and YY1 binding protein)
- RSRP1 (arginine and serine rich protein 1)
- FAM50A (family with sequence similarity 50 member A)
- H2BC4 (H2B clustered histone 4)
- NR4A1 (nuclear receptor subfamily 4 group A member 1)
- H4C8 (H4 clustered histone 8)
- JUND (JunD proto-oncogene, AP-1 transcription factor subunit)
- PAPSS1 (3'-phosphoadenosine 5'-phosphosulfate synthase 1)
- LUM (lumican)
- NEFH (neurofilament heavy chain)
- ISG15 (ISG15 ubiquitin like modifier)
- PEG3 (paternally expressed 3)
- MYCBP2 (MYC binding protein 2)
- FYN (FYN proto-oncogene, Src family tyrosine kinase)
- DUSP1 (dual specificity phosphatase 1)
- NEU1 (neuraminidase 1)
- PCSK1 (proprotein convertase subtilisin/kexin type 1)
- TPST2 (tyrosylprotein sulfotransferase 2)
- IFI27 (interferon alpha inducible protein 27)
- MAF (MAF bZIP transcription factor)
- GRB14 (growth factor receptor bound protein 14)
- OLFM1 (olfactomedin 1)
- MPP1 (MAGUK p55 scaffold protein 1)
- SOX9 (SRY-box transcription factor 9)
- EPHA3 (EPH receptor A3)
- INPP5F (inositol polyphosphate-5-phosphatase F)
- KPNA2 (karyopherin subunit alpha 2)
- TOX3 (TOX high mobility group box family member 3)
- SIK1 (salt inducible kinase 1)
- ETV5 (ETS variant transcription factor 5)
- SEC31A (SEC31 homolog A, COPII component)
- EDNRB (endothelin receptor type B)
- STXBP1 (syntaxin binding protein 1)
- NDNF (neuron derived neurotrophic factor)
- GLG1 (golgi glycoprotein 1)
- ODC1 (ornithine decarboxylase 1)
- LMNA (lamin A/C)
- CTH (cystathionine gamma-lyase)
- CD9 (CD9 molecule)
- CCDC85B (coiled-coil domain containing 85B)
- CCNB2 (cyclin B2)
- DNAJC6 (DnaJ heat shock protein family (Hsp40) member C6)
- ABHD2 (abhydrolase domain containing 2, acylglycerol lipase)
- VNN1 (vanin 1)
- ATP6V0D1 (ATPase H+ transporting V0 subunit d1)
- GLCE (glucuronic acid epimerase)
- HEPH (hephaestin)
- TUBA1A (tubulin alpha 1a)
- MAPRE2 (microtubule associated protein RP/EB family member 2)
- BAMBI (BMP and activin membrane bound inhibitor)
- PLK2 (polo like kinase 2)
- IFI6 (interferon alpha inducible protein 6)
- FOSB (FosB proto-oncogene, AP-1 transcription factor subunit)
- RAPGEF2 (Rap guanine nucleotide exchange factor 2)
- GEM (GTP binding protein overexpressed in skeletal muscle)
- CCDC92 (coiled-coil domain containing 92)
- CADM1 (cell adhesion molecule 1)
- H2BC5 (H2B clustered histone 5)
- INSIG1 (insulin induced gene 1)
- KLF6 (KLF transcription factor 6)
- NFATC3 (nuclear factor of activated T cells 3)
- OGA (O-GlcNAcase)
- ABAT (4-aminobutyrate aminotransferase)
- SQLE (squalene epoxidase)
- IDI1 (isopentenyl-diphosphate delta isomerase 1)
- PCDH17 (protocadherin 17)
- ALDOB (aldolase, fructose-bisphosphate B)
- TUBB3 (tubulin beta 3 class III)
- DAPK1 (death associated protein kinase 1)
- CRISPLD2 (cysteine rich secretory protein LCCL domain containing 2)
- MMP1 (matrix metallopeptidase 1)
- RELB (RELB proto-oncogene, NF-kB subunit)
- H3C10 (H3 clustered histone 10)
- KLK5 (kallikrein related peptidase 5)
- CCNG2 (cyclin G2)
- CKS2 (CDC28 protein kinase regulatory subunit 2)
- CALCA (calcitonin related polypeptide alpha)
- RCOR1 (REST corepressor 1)
- PEG10 (paternally expressed 10)
- CDC42BPA (CDC42 binding protein kinase alpha)
- TUBB2A (tubulin beta 2A class IIa)
- ZFP36 (ZFP36 zinc finger CCCH-type)
- LDLR (low density lipoprotein receptor)
- LUC7L3 (LUC7 like 3 pre-mRNA splicing factor)
- FZD5 (frizzled class receptor 5)
- TUFT1 (tuftelin 1)
- CDH1 (cadherin 1)
- TUBB4B (tubulin beta 4B class IVb)
- H1-2 (H1.2 linker histone, cluster member)

Down-regulated or lower (109):
KRT18 HOXB7 CRYBG1 CDC25A SPDEF AMIGO2 HOXC6 NUPR1 UNG FZD6 MCM6 TRIP6 PXMP2 C3 NNT ACTG2 KRT19 TRIM14 POLE2 ALDH3A1 TGFB1I1 SORBS3 S100A9 COL6A2 WFDC2
HOXA10 TSEN2 CD99 HSPB1 SLC2A10 KRT8 ANXA1 PSMB9 DENND2D MCM2 TCN1 NGRN CFD HDGFL3 WNT5A PDIA3 PLAAT4 MYOF CA12 HBB SYNGR1 CSTA S100A8 IFI16 LMNB1
COL4A2 ALDH1A3 PDZK1IP1 PLAC8 FSTL1 DLD KRT5 AKR1C3 CRABP2 SDC1 ADGRG1 FGFBP1 SUV39H1 MDK ELOVL6 BMP7 TF PIP NIBAN1 C1S TBL1XR1 RRM1 HMGA2 NMI TP63
KDM5D GALNT12 CP FHL1 PSMB8 TNFSF10 LPGAT1 NRP1 C1R SPARC LOX DHRS3 S100A2 TSPAN6 IGFBP6 FCGBP MCM3 PARP2 SEPHS1 IKBKE POSTN TMEM97 MAPK13 ZBTB16 S100A4
CALML3 EFEMP1 VCAN PLBD1 BHLHE41 DEFB1 MYO5C NME4 CDKN2C
